Organism: Homo sapiens
Source: CM4AI KOLF21J CRISPRi Gene Perturbation Atlas, Harmonizome

Up-regulated genes (260):
AADACL3, ABCG8, ACADSB, ACTL6B, ACTN3, ADCY4, ADH1A, AHRR, AKR1C4, AKR7L, AMOTL1, ANKRD62, ANXA8, ARHGAP15, ARHGAP9, ARMCX6, ARR3, ART1, ATP13A5, ATP2B3, ATP8B3, BAZ2A, BCAS1, BCO1, BIRC3,
BRS3, BSX, C10orf105, C1orf87, C1QL2, C22orf15, C3orf49, CA1, CATSPER3, CBLN3, CBX8, CCDC152, CCDC184, CCDC190, CCDC85A, CCDC89, CCER2, CD101, CD274, CD276, CD52, CDK2, CEACAM7, CFAP65, CHD5,
CLPX, CMTM5, COA3, COPZ2, CORO6, CPLX1, CR1L, CRHBP, CRIP1, CSMD3, CTSS, CTTNBP2, CYP26A1, CYP2C8, CYP3A4, DEFB109B, DEFB124, DENND6B, DIABLO, EDAR, EIF2S3B, EIF3CL, ELN, ENOPH1, EOMES,
ERVFRD-1, EVPLL, EZHIP, FAM186A, FAM229A, FAM86B1, FBXO41, FFAR2, FGF18, FGF23, FGF4, FRMD4A, GBP3, GC, GH2, GLDC, GON4L, GPD1, GRAP, GRAP2, GREP1, GRIN3A, GRIN3B, GSC, GSTT2B,
H1-6, H2BC3, H3C3, HEATR9, HHIPL2, HIRA, HMCN1, HTRA4, IL1R1, IL4R, INHA, INSYN1, KCNA7, KCNIP3, KLK7, KPNA7, LAPTM5, LHX8, LIMS1, LIMS2, LIN7B, LOC124900192, LOC124903233, LOC124906010, LRRC61,
LRRN1, LRRN4, LRRTM2, LTB4R, LY6S, MIOX, MOB3C, MORC4, MPIG6B, MRC1, MRPL52, MRPL53, MT1H, MUC1, MYEOV, MYO1G, MYT1, NAGPA, NCKAP1, NETO2, NFAM1, NLRP11, NMU, NPIPA6, NPNT,
NR1I2, NR1I3, NUDT18, OCSTAMP, OR52A5, OTC, OXT, P2RY2, PALS1, PARVG, PAX7, PCDHB13, PCDHGA1, PEAK3, PEX3, PIGZ, PITX3, PLIN3, PNPO, POF1B, POM121L2, POSTN, POU4F1, PPP1R17, PRDM16,
PRKACA, PTPRC, R3HDM4, RAP1A, RGS4, RHCG, RHOXF2, RIBC2, RLN1, RPP30, S1PR3, SAA1, SBSPON, SCN10A, SCN2B, SEPTIN2, SERPINB5, SERPINB8, SERPINI2, SGK2, SHISA8, SLC10A6, SLC17A2, SLC30A2, SLC30A4,
SLC35C1, SLC35D3, SLC39A4, SLC5A1, SLC5A6, SLC66A3, SLC71A1, SLC7A4, SMC1B, SMPD1, SMPDL3A, SORCS3, SOS1, SOST, SP110, SPATA31H1, SPDYE6, SPINK14, SPOCD1, SSBP3, SSTR1, SSX2IP, TAL2, TBX1, TCAF1,
TEKTL1, TEX15, TLCD2, TMEM229A, TMEM278, TNFRSF13B, TNFRSF9, TNFSF15, TNNI1, TPH1, TPM2, TRIM15, TRIM74, TRPV5, TTLL2, TUBA3D, UCP1, UPB1, USB1, VAV2, VSIG10L2, VXN, WDR36, WDR38, WFDC8,
XKRX, ZC3H11B, ZNF175, ZNF2, ZNF366, ZNF471, ZNF506, ZNF662, ZNF831, ZNF99

Silenced gene: SECISBP2L
